levopropoxyphene-2980
Homo sapiens, Harmonizome dataset CMAP Signatures of Differentially Expressed Genes for Small Molecules

Set type: small molecule perturbation
Association: gene-small molecule associations by differential expression of gene following small molecule perturbation
Measurement: gene expression by microarray

Increased expression (99):
APBA3, APLP2, ARAP1, ARHGEF1, ATP1B1, BMP8B, CCSER2, CD79B, CDK16, CEP164, CHD9, CIAO3, COLQ, CUL2, CUX1, CYP2W1, DHODH, DPYSL3, DYRK2, E2F4, EML3, ENOX2, ENTPD6, ETAA1, EYA3,
FASTKD4, FCAR, FLJ11292, FLOT1, FUS, GALE, GALNT10, GRSF1, GSPT1, H3C8, HUS1, ICOSLG, IFITM3, IGFBP5, IL12RB1, ILF3, IPO5, JAG2, KIF1C, KLK2, LSM4, MAP3K1, MAPKAPK2, MBD3, MIR22HG,
MR1, MRNIP, MRTFA, MRTFB, NUFIP1, NUP54, P2RY6, PAIP2B, PARD3, PARP12, PBXIP1, PCSK6, PDLIM2, PLA2G6, POM121L2, PRKCZ, PTCRA, PTPN11, PYGB, RAB6A, RAB6B, RMND5B, RXRB, SAMD4A, SIDT1,
SIGLEC7, SLC10A3, SLC16A4, SLC4A7, SMG1, SMPD2, SORBS3, SP140, TBKBP1, TBL2, TECPR2, THBS3, TINF2, TMEM183A, TNFSF4, TRA, TRAIP, TRIM3, TSC22D4, TTC23, VASP, WDR4, ZNF428, ZNF510

Decreased expression (99):
LOC390998, PDLIM1, TMOD3, ABCB4, MCPH1, PADI1, APOBEC2, IFNA14, AGMAT, MICALL2, MUL1, SLC3A1, OXCT2, ZNF32, BNC2, PROS1, RAP1GAP2, LTBP3, SCAMP4, MAP1S, ANKRD13C-DT, SLC41A3, EHD3, RAB33A, ALOX12,
TTLL1, CES3, ZNF580, SCML2, ALS2CL, DNAH17, H1-4, SERTAD3, LINC00260, TRPS1, CDK3, TMEM184C, MAGEF1, IL11RA, TBX19, B9D2, EEF2KMT, SLC12A8, UAP1L1, EXOSC1, ELSPBP1, TMEM254, LZTS3, CD101, NXPE3,
FOXO4, GDPD3, ZNF219, HS1BP3, DZANK1, DHRS3, FZD6, HDAC7, TMEM53, OR7E156P, ATP6V0E2, LSP1, LTBP2, RUSC2, CFP, ZNF132, MANSC1, GABRB2, DENND2D, CRYL1, KDM5C, A2M, ZCWPW1, H2AC25, CAMK4,
GIPC1, SYNDIG1, TEDC2, PFKFB4, C5AR1, BTBD8, PAQR4, PRR14L, CLEC7A, MAP3K14, MX1, SLC9A1, BTNL3, VN1R1, YY2, IFI30, VILL, GPR19, ZC3H3, SCAMP5, ACADS, IRF7, PAQR6, FKBP9
